Organism: Rattus norvegicus
Source: Enrichr library DrugMatrix
Set type: genes differentially expressed in rat or human cells and tissues after a compound
Resource: https://ntp.niehs.nih.gov/drugmatrix/

Up-regulated or higher (280):
Abcb6, Abcf1, Acaa2, Acox1, Adprs, Adrm1, Akap17a, Akr1a1, Alb, Anp32e, Anxa2, Arf4, Arf5, Arfgap3, Arl6ip5, Arl8b, Arpin, Asns, Atf3, Atp6v0b, Atp6v1h, Azi2, Bag2, Bag3, Blzf1,
Bsg, Cacybp, Canx, Casp4, Cavin3, Ccdc28a, Ccdc47, Ccng1, Cd14, Cd63, Cdkn1a, Chchd3, Chmp5, Chordc1, Ciao2b, Cidea, Clta, Clu, Cnot9, Comt, Copa, Copg1, Cops4, Cox5a, Creld2,
Crem, Cryab, Ctsd, Cyp2f4, Ddx1, Ddx27, Decr1, Dennd5a, Dlat, Dnajb6, Dnajb9, Dnajc3, Dnajc8, Dnase2b, Dnd1, Dnlz, Dohh, Dot1l, Dus1l, Dynll2, Eif2s1, Eif3g, Eif4e2, Eif5, Eif5b-ps1,
Emc10, Ermp1, Etf1, Fam32a, Farsb, Fkbp11, Fosl1, G6pd, Gadd45a, Gars1, Gdi2, Glod5, Golga7, Gpx2, Gspt1, Gtpbp2, Hadhb, Hbs1l, Herpud1, Hspa5, Hspa8, Hspb8, Hspe1, Ifrd1, Immt,
Impact, Itgb1bp1, Jun, Kcna2, Lcn2, Ldha, LOC103690178, Maml3, Manf, Map2k1, Mapk6, Mrps18b, Mrps7, Mst1, Mtor, Ndel1, Ndufa5, Nedd4l, Nfe2l2, Ngdn, Nifk, Nol3, Nop53, Nop58, Nploc4,
Nsmce1, Nsun2, Nudc, Olig1, Oser1, Oxnad1, P4hb, Pcbp1, Pdcd2, Pdia3, Pdia4, Pdk4, Pdrg1, Pelo, Pgam1, Pgk1, Pgrmc1, Phb2, Pitpnb, Pitrm1, Plekhb2, Plpp5, Plrg1, Pmm2, Pmpca,
Ppa1, Ppp1r15a, Ppp1r18, Ppp2ca, Ppp2cb, Prps1, Psma1, Psma4, Psma5, Psma6, Psmb2, Psmb3, Psmb4, Psmb7, Psmc1, Psmc2, Psmc4, Psmc5, Psmd11, Psmd12, Psmd13, Psmd2, Psmd3, Psmd4, Psmd5,
Psmd6, Psmd9, Rab5if, Rad23b, Ran, Rbis, Rbm10, Rbpms2, Reep6, Rexo2, RGD1563521, RGD1565157, Rhog, Rnf10, Rnf181, Rnh1, Rnps1, Rpl10a, Rpl12, Rpl23, Rpl29, Rpl35a, Rpl6, Rps17, Rps20,
Rps5, Rps7-ps20, Rpsa, Rraga, Rsl1d1, Rtcb, Samm50, Sars1, Sdcbp, Sdf2l1, Sec11a, Sec11c, Sec22b, Sec23b, Serp1, Shmt2, Slc38a2, Slc39a4, Slc3a2, Smad5, Smim7, Smpd1, Sod1, Srp68, Srsf11,
Srsf5, Srxn1, Ssna1, Ssr1, Ssr2, Ssr3, Stip1, Stk10, Sumo3, Tardbp, Tars1, Tbce, Tcp1, Tfg, Tfrc, Tgif1, Timm10, Tmbim6, Tmed10, Tmed2, Tmed7, Tmed9, Tmem134, Tmem147, Tmem14c,
Tmem248, Tmem39a, Tnfrsf12a, Tollip, Trir, Trnt1, Ttc1, Tuba1b, Ube2b, Ube2f, Ube2g2, Ufsp2, Use1, Uso1, Usp14, Usp5, Utp3, Vdac2, Vps11, Wars1, Wbp2, Wdr12, Wdr45, Yae1, Ybx3,
Yipf5, Ywhag, Zfp142, Zfp598, Zwint

Down-regulated or lower (320):
Acsl4, Acta1, Acta2, Adm, Adora3, Adtrp, Agrn, Agt, Aifm1, Akr7a3, Akt1, Alcam, Aldh3a2, Anapc11, Ang, Anp32a, Anxa5, Apcs, Apoa1, Apoa2, Apoc1, Arhgap8, Atp5f1a, Atp5f1c, Atp5mc3,
Avpr1a, Azgp1, Bex3, Bnip3l, Bri3, Btf3, C13h1orf115, C9, Ca3, Calm2, Camk1, Carhsp1, Cav1, Ccl2, Ccl6, Ccn2, Ccni, Cd276, Cd302, Cdc42, Cdh17, Cdv3l1, Ces1c, Cfl1, Churc1,
Cideb, Cnih4, Cnp, Col18a1, Cops9, Copz1, Cp, Cpb2, Cpd, Cpne3, Cr1l, Creg1, Csrp1, Ctdsp1, Ctsf, Cuta, Cxcl11, Cxcl16, Cxcl9, Cxxc5, Cyb5a, Cyp1a2, Cyp2c11, Cyp2c22, Cyp2c6,
Cyp2e1, Cyp3a18, Cyp3a23-3a1, Cyp51, Dars1, Ddx6, Dek, Depp1, Dhrs1, Dnpep, Dram2, Dsp, Dstn, Dusp3, Dynll1, Ebpl, Echdc2, Eci3, Eef1b2, Egln1, Ei24, Emc3, Enc1, Enpp3, Ephx1,
Erp29, Esd, Ethe1, F5, Fabp1, Fam162a, Flna, Fth1, Furin, Gabarap, Gbe1, Gc, Gclc, Gldc, Glod4, Glul, Gnb1, Gsta2, Gstm1, Gsta3, Gusb, Gypc, Hadh, Havcr1, Hcfc1r1, Hexa,
Higd2a, Hmgn1, Hmgn3, Hnrnpk, Hp, Hprt1, Hrg, Hsbp1, Hsd17b6, Ilk, Irf7, Itih3, Itm2c, Kat2b, Khk, Pnp, Kpna3, Lamp1, Lamtor4, Lcat, Ldhal1, Lgals3bp, Lmbrd1, LOC100910973, LOC120101643,
LOC685548, Lrpap1, Lurap1l, Macroh2a1, Mal2, Manba, Map2k5, Mat2b, Mgat4b, Mgmt, Mif, Mpc1, Mrpl18, Mtarc2, Mxd4, Myadm, Ndufa3, Ndufb10, Ndufb7, Ndufb8, Nedd4, Nedd8, Cbfb, Ninj1, Nipsnap3a,
Nlgn2, Nme3, Nnt, Npc2, Nrep, Orm1, Ostf1, Pabir1, Pacc1, Palm2akap2, Park7, Pawr, Pdcd6ip, Pdlim1, Pdlim5, Pecr, Pgap6, Phlda3, Pigr, Plaat3, Plbd2, Plcg1, Plg, Plin3, Plpp2,
Pmvk, Pnrc1, Pon1, Pon2, Ppfibp1, Prdx1, Prelid1, Psmb10, Psmb9, Psme1, Psme2, Ptgr1, Rab17, Rarres2, Rbbp7, Rbp1, RGD1309362, RGD1561181, RGD1564906, Rhoc, Rnase4, Rnf128, Rnf130, Rnls, Rnpep,
Rpl10, Rpl32, Rpl39, Rps11, Rps15, Rps19, Rps6, Rras, Rrp7a, S100a16, Sc5d, Sdhb, Sdhd, Selenbp1, Selenof, Selenoh, Selenop, Selenow, Serpina10, Serpina3c, Serpina3m, Serpina3n, Serpinb9, Sh3bgr, Skap2,
Slc12a7, Slc16a3, Slc17a5, Slc31a2, Slc40a1, Slc48a1, Slc4a4, Snw1, Snx3, Sorbs2, Sox4, Spp2, Sptbn1, Stap2, Stat3, Stmn1, Stt3b, Sub1, Sult1a1, Swi5, Tacr1, Tagln, Tagln2, Tbca, Tceal9,
Tes, Tgm2, Timcc, Tm4sf4, Tmem176a, Tmem183a, Tmem223, Tmem256, Tmem43, Tmem50a, Tnfrsf9, Tpt1, Trak2, Trap1, Tsc22d1, Tspan3, Ttyh3, Tubb5, Txn1, Txndc12, Txndc15, Ube2r2, Ubl4a, Ugp2, UGT1A6,
Ugt2b15, Upb1, Urah, Usp18, Vkorc1, Vmp1, Vps25, Vps36, Vps9d1, Vtn, Wbp1l, Wdr1, Wfdc2, Xylb, Ythdf3, Ywhah, Zfand6, Zfp36l1, Znrf1

Gene list: Ceramide C2-44 uM in DMSO-Rat-Primary rat hepatocytes-1d
